Fenofibrate-215 mg/kg in Corn Oil-Rat-Kidney-1d
Rattus norvegicus, Enrichr library DrugMatrix

Set type: genes differentially expressed in rat or human cells and tissues after a compound
Resource: https://ntp.niehs.nih.gov/drugmatrix/

Up-regulated or higher (359):
Abcb10, Abhd8, Acaa1b, Acaa2, Acadl, Acadm, Acox1, Acsl1, Acsl3, Acta2, Acyp1, Adh1c, Adi1, Adrm1, Adtrp, Afg3l2, Auh, Aif1, Akr7a3, Alb, Aldh3a2, Alkbh3, Ankrd13c, Ankrd37, Apcs,
Apoc1, Arf4, Arhgap27, Arid2, Arl8b, Asic3, Atad3a, Atp1b1, Atp2b1, Atp5mc3, Atp5pb, Atp6ap2, Atp6v1f, Atp6v1h, Baz1b, Bcap31, Bola1, Bpnt1, Bri3, Btbd1, C1h11orf58, C1qbp, C5h1orf210, Calb1, Ccl6,
Cd63, Cdc42, Cdc50a, Cdkn2c, Cdo1, Cdv3l1, Cela1, Cert1, Chchd3, Chchd4, Chmp5, Churc1, Ciao2b, Cib1, Clpx, Cmbl, Cnn3, Cops4, Cops9, Coq3, Cox14, Cpt1a, Cpt1b, Crym, Cstb,
Ctsh, Cubn, Cyb5a, Cyb5b, Decr1, Defb1, Dhdds, Dhrs11, Dnaja2, Dpp7, Dusp11, Dync1i2, Echdc1, Eef2, Egf, Ehhadh, Eif2b4, Eif3h, Emc3, Enpep, Ephx1, Eps8, Etnk1, Fabp1, Fam120a,
Fam98a, Fars2, Farsb, Fbl, Fbxo9, Fcgrt, Fgf9, Fhl1, Fkbp5, Fxyd2, Gadd45a, Gal, Gars1, Gc, Gclm, Ghdc, Gk, Glyatl2, Golga7, Gpm6a, Gpx2, Grpel1, Gsta2, Gstp1, Guk1,
Hacl1, Hadh, Hadhb, Hddc3, Hdip1, Herpud1, HIAT1, Hibadh, Hmgn1, Hp, Hprt1, Hspa8, Hspe1, Ibsp, Ifngr1, Immt, Inmt, Ipo7, Itm2c, Itpa, Itprid2, Ivns1abp, Kansl3, Katnbl1, Kgd4,
Klf9, Pnp, Kmo, Lamtor2, Laptm4b, Ldha, Ldhal1, Ldhb, LOC103690178, LOC690109, Lrpprc, Lsm5, Ltap1, Lypla2, Lyplal1, Maf, Mat2b, Mdh1, Mdh2, Mfn2, Mgmt, Mgp, Mknk1, Mrfap1, Mrpl17,
Mrpl28, Mrpl43, Mrps30, Mrps35, Mrps5, Mrps7, Mtarc1, Mtarc2, Nat8f3, Naxe, Ndfip1, Ndufa3, Ndufa5, Ndufb11, Ndufb5, Ndufb8, Ndufv2, Nedd8, Neurl2, Nfe2l2, Nipsnap1, Nme2, Nnt, Npc2, Npm1,
Nprl2, Ovca2, Pabir1, Pacc1, Palm2akap2, Pbld1, Pcbp1, Pck1, Perp, Pex11a, Pfdn5, Pgcka1, Pgk1, Phb2, Plpbp, Plpp5, Pnpla2, Pnrc2, Polr2g, Ppcs, Ppp1r1a, Ppp1r1b, Prdx1, Psma2, Psma4,
Psma5, Psma6, Psmc1, Psmd12, Psmd6, Ptcd3, Pum2, Pxmp4, Rab11b, Rab5if, Ran, Rapgef5, Rbbp7, Rbis, Rbm39, Rbp1, Rdh16, Ren, Retsat, RGD1564906, RGD1565157, Rheb, Rhoc, Rnasek, Rnf128,
Rnf181, Rnls, Rpl10, Rpl21, Rpl23, Rpl39, Rpl6, Rps10, Rps11, Rps17, Rps19, Rps20, Rps3a, Rps5, Rps6, Rps8, Rpsa, Rtl8a, Sar1b, Sat2, Sc5d, Sccpdh, Scn1b, Sdcbp, Selenof,
Sephs1, Sephs2, Serbp1, Shmt2, Slc22a1, Slc25a20, Slc25a25, Slc25a30, Slc25a45, Slc27a2, Slc32a1, Slc38a3, Smad5, Smc3, Snrpel1, Snx5, Sod1, Son, Sorbs1, Spp2, Ssna1, Ssr2, St3gal6, Stard7, Stt3b,
Sub1, Suclg1, Sult1e1, Taf4, Tarbp2, Tbca, Tceal8, Tfrc, Tgoln2, Thap4, Timm10, Timm21, Timm23, Timm8a1, Tln2, Tmbim6, Tmed10, Tmed2, Tmed9, Tmem11, Tmem150a, Tmem252, Tmem50a, Tmem69, Tmem82,
Tnfsf12, Tns1, Tpd52l2, Tpt1, Tram1, Tsc22d3, Tsc22d4, Tsen34, Txndc12, Uba2, Ubl3, Ufsp2, Ugdh, Uqcrc2, Urod, Use1, Usp14, Usp21, Usp33, Usp5, Uty, Vamp4, Vegfa, Vmp1, Vnn1,
Vps29, Washc3, Wbp1l, Wdr12, Wdr13, Xylb, Zc3h15-ps3, Zfand6, Zfc3h1

Down-regulated or lower (241):
Aadat, Abhd14a, Abhd14b, Abhd17c, Acly, Acsl4, Acy1, Agxt2, Ahcy, Akr1a1, Alas2, Aldh6a1, Amfr, Anapc11, Anpep, Anxa5, Aspa, Atp5f1a, Atp5f1c, Atp5f1d, Atp5mc1, Atp5mc2, Atp5po, Atp6v1c1, Bach1,
Banf1, Bckdk, Bkgd, Bnip3l, Brox, Bsg, Btf3, C13h1orf115, C18h18orf32, Calml4, Canx, Cbs, Ccng1, Ces1c, Cfl1, Ciapin1, Cisd1, Cnot2, Coa5, Comt, Coprs, Copz1, Cotl1, Cox7b, Cpq,
Cryz, Ctbp1, Ctdsp1, Cxcl12, Cxcl16, Cycs, Cyp2e1, Dapk1, Dcxr, Ddc, Degs1, Dek, Dio1, Dnttip2, Dpp4, Dus1l, Dusp2, Dusp3, Dusp7, Echs1, Eif2s1, Eif4g2, Epcam, Eps8l2, Espn,
Faap24, Fahd2a, Fam20c, Fbp1, Fbxo22, Fhl2, Fibp, Flna, Fth1, Furin, G6pc1, Galnt11, Gatad1, Gatm, Gclc, Ggh, Gldc, Gpx3, Grhpr, Grn, Gsta3, Gstt3, Gucy1b2, Haao, Hao2,
Hmga2, Hnmt, Hnrnpm, Hsd11b2, Hspa5, Htra1, Id2, Igfbp5, Igsf11, Inhbe, Isyna1, Jup, Kcna2, Kdelr1, Khk, Kmt2b, Krt7, Lamp1, Ldhd, Lrp2, Lrpap1, Lsm14a, Lypla1, Lyz2, Mag,
Manba, Manbal, Map2k5, Mbd3, Mesd, Minpp1, Mpc1, Mpp1, Mrps23, Msrb1, Mtch2, Myh9, Nap1l4, Ndrg1, Nedd4, Nherf1, Nisch, Nit1, Nit2, Nlgn2, Nptxr, Nrep, Nudt4, Osgin1, Pah,
Park7, Parp16, Pccb, Pcsk7, Pdcd6ip, Pdzd11, Pgrmc1, Phldb1, Pkig, Plcg1, Pmpca, Popdc2, Ppp1ca, Prdx2, Prelid1, Prph, Prxl2b, Psmb3, Psmd2, Psph, Pth2r, PTHR1, Pts, Puf60, Rab11fip5,
Rab29, Rarres2, Rida, Rin2, Rnf5, Rnpep, Rpl32, Rps15, RT1-Da, S100a4, Sae1, Scoc, Sdhb, Sdhd, Selenbp1, Selenop, Septin2, Septin4, Serf2, Serp1, Sert1, Sesn1, Slc19a1, Slc22a18, Slc22a2,
Slc2a5, Slc37a4, Slc3a1, Slc66a2, Slc6a18, Slc6a8, Slc7a12, Slc7a7, Slco1a1, Slco1a8, Sparc, Sptbn1, Srsf5, Stmp1, Sult1c2a, Sumo3, Tacr1, Taldo1, Tcp1, Tff3, Thnsl2, Timm13, Tln1, Tmem134, Tmem176a,
Tmem256, Tmlhe, Tpcn1, Trim28, Tsc22d1, Tst, Tubb4b, Tubb5, Txn1, Ubqln1, Umod, Vkorc1, Wdr83os, Ybx1, Ypel3, Zfp36l1
